SUMO1
Homo sapiens, Harmonizome dataset LINCS L1000 CMAP CRISPR Knockout Consensus Signatures

small ubiquitin-like modifier 1. This gene encodes a protein that is a member of the SUMO (small ubiquitin-like modifier) protein family. It functions in a manner similar to ubiquitin in that it is bound to target proteins as part of a post-translational modification system. However, unlike ubiquitin which targets proteins for degradation, this protein is involved in a variety of cellular processes, such as nuclear transport, transcriptional regulation, apoptosis, and protein stability. It is not active until the last four amino acids of the carboxy-terminus have been cleaved off. Several pseudogenes have been reported for this gene. Alternate transcriptional splice variants encoding different isoforms have been characterized. [provided by RefSeq, Jul 2008] (NCBI Entrez Gene Database, 7341)

Link: https://ncbi.nlm.nih.gov/gene/7341
Set type: gene perturbation
Association: gene-gene associations by differential expression of gene A following perturbation of gene B
Measurement: gene expression by L1000 assay

Increased expression (249):
MMP1, IPO13, DNAJA3, S100A8, SFRP1, SVIL, HSPB1, ACSL1, NR2F2, SLC3A1, CXCL10, XPO7, FIS1, CCL19, CDC42EP3, MSMB, NME4, AKR1C3, TBC1D9, CXCL11, BLNK, KLK3, FXYD2, ALOX5, PFN2,
AKR1C1, CXCL9, S100A9, TFPI2, IRS1, MAOA, RRM2, COL4A5, BEX1, TM9SF3, FASN, SH3BGRL, CYP1B1, MYBL1, SAMD4A, MEIS2, PBX1, ARID1A, ACP3, PRG2, CXCL13, ALDH1A1, RPL10, ECHDC2, AKR1C2,
KYNU, SPRED2, C3, ADAMDEC1, TNS1, PPL, HLA-DOB, NIBAN1, SHB, RNASE2, PRUNE2, AHSP, PCGF2, TGM2, NSDHL, SAFB2, AMOTL2, SRC, MSLN, DES, ARHGAP29, MFHAS1, C7, CAPG, ZNF395,
HNRNPA1, BCL11A, KCTD12, LYZ, NISCH, CCL20, G6PD, SRGN, PLXNB2, ENO2, GPRC5A, SLC7A7, BASP1, PXN, PIEZO1, PPP3CB, PLOD2, ZBTB18, PRP4K, ABCC4, TSPAN7, HTRA1, PEG10, SPOCK1, GABBR1,
KLK2, STOM, SLC38A10, FBN2, CSF2RB, APOD, NAV2, EDEM3, GPRASP1, LAMC1, SULT1C2, GSAP, SOCS1, ENC1, UPF3A, CTBP2, GPX3, S100A4, DMTN, AKAP1, IL7R, CCL5, UPK1B, TENT5C, CROCCP2,
ABCF1, CYBB, TACC2, ZBTB38, PDGFC, BANK1, KIAA0930, ORC1, PTK2B, ALDH3A1, APBA2, FAM13A, FAM193B, PTK2, PILRB, VEGFC, TPSAB1, CARS2, F5, GALNT14, LDLRAP1, FLRT3, SDC1, TBC1D8, COL4A6,
GEM, PPP1R1A, PLPP3, HDHD5, PNMA8A, OGDH, HGD, LRIG1, OS9, LGALS2, SMG7, TNC, RAB3B, LAMA3, NBEA, MICAL1, AZU1, ENTPD4, SIDT2, CRYBG1, TJP2, UBR4, GDI1, RHOB, SLC4A1,
NUDT15, SORBS2, ACADVL, CRYM, STUB1, MORC2, AGTR1, PLEKHA1, RIN2, GALNT7, LONP1, BIRC3, SEMA4A, FGR, ADGRL2, IL32, KCNMA1, NME3, CAV1, LGALS3BP, IL2RG, SLC4A2, JAG1, ARHGEF18, SLC5A6,
SMURF2, IGSF1, MYOF, ARNT2, DGKD, TLK2, TNFAIP8, TXNIP, TARBP1, PKD2, SRRM2, RFC3, ADCY9, RBPMS, RABEP2, GLYR1, HSPB8, ZBTB16, AOX1, FARP1, P4HB, DEPP1, ARMCX1, KAT2B, AGRN,
NXN, MTMR1, GBE1, TBX3, IGFBP5, RNASE3, RTN1, CAV2, ILF3, MAGED1, SRRM1, EXOC7, PROCR, IDO1, CCR2, CADPS2, PYGB, WASHC4, SHROOM2, HDAC9, EMX2, DMXL2, ALDH2, MS4A3

Decreased expression (248):
FABP5, ADO, EGR2, SIRT3, TSPAN8, CRK, GPM6B, DSP, MSX1, COMP, FABP7, POSTN, CLTB, ACTA2, TYRP1, CXCL8, NRBF2, KRT19, CLEC2B, INHBA, IMPA1, S100A10, KRT5, CHAC1, IFITM3,
MXRA5, SLC7A11, LMO2, TXN, IFITM2, ARID4A, PMP2, RAMP1, S100A7, COL11A1, HERPUD1, F2RL1, FRZB, MAGEA3, HEY1, HOPX, PODXL, RASSF2, TMEM70, IFITM1, NSG1, ELOC, LAPTM4B, GSTT1, HIGD1A,
ATP1B3, CHMP1B, DSG1, ID3, SLC26A3, BZW1, GNAI1, CRIP1, GAS2, MLF1, CCDC90B, PLP1, RCAN1, DUSP2, CST1, CYTIP, LY6D, CD59, DHRS2, HSD17B2, RBM3, ID1, SKAP2, MRPS30, EGR3,
SGPP1, UGT2B17, DKK1, RUNX3, MSMO1, MBOAT7, C11orf58, NDUFV2, PSMD10, SST, PEX2, S100B, ZNF165, INHBB, CAPRIN1, EDNRB, SPINK5, OSTF1, MEX3C, COL3A1, ITPRID2, THBS2, TRIM36, TOX, KLF6,
PSMA1, ABHD3, SFRP4, TNFAIP6, METRN, LDHA, ATP5F1E, S100A2, SLPI, SERPINB5, CALCA, ENO1, KRT14, GOLPH3, SLC3A2, TUBB2B, BHLHE41, LY96, NXT2, RGCC, CHMP2B, PLEKHB1, EFNA1, FBXO2, DMAC2L,
PCSK5, MOB4, UBE2E3, POLR2I, PPA1, MCAM, DDX11, REEP5, TNNC1, AP3S1, MBIP, RAB9A, GGH, MRPL19, TAX1BP3, CRABP2, COMMD8, SERPINI1, SH3BGR, RAB25, F2R, EMC2, KRT17, PDGFD, NFATC1,
SELENOP, TPBG, NTRK2, CXCL2, CLNS1A, PPID, CRABP1, MYL12B, THY1, BGN, CGA, MAGEA12, TTYH1, CREM, PPP4R1, MB, SLC16A6, MED28, ATP6V1C1, GPX7, LAMTOR3, NDN, MDK, IQGAP2, IGFBP6,
TCTA, HEPH, TPPP3, CRISPLD2, TM4SF1, CGRRF1, CRYZ, CNR1, HSPA2, KCNE4, SLC39A8, KLK5, RCN2, ASS1, ID4, APC, TPD52, RAB4A, ABCA8, DYNLL1, GOLT1B, GPM6A, BAALC, CH25H, MAP2K6,
CALCRL, MTERF3, SOWAHC, CLDN7, COL10A1, FGFR1, TM6SF1, PABPC3, TMEM14A, CEBPG, RHOA, TMEM45A, ZNF226, SS18, IL1R2, PCSK6, TSPAN13, CYRIB, SLC4A4, CAPZA2, ISLR, SCRG1, TAC1, EIF4G2, GPR37,
YIPF5, FSTL1, SLIRP, PIGP, COX17, NUTF2, HPRT1, GPR137B, STAT5B, ACSL5, STAT3, E2F5, AKIRIN1, TFPI, VAPA, ELF3, ZG16, PTGIS, OLFML3, HMGCS1, SEPTIN11, IFT25, NR4A2
